Organism: Homo sapiens
Source: Enrichr library LINCS L1000 Chem Pert
Set type: genes differentially expressed after treatment with a drug or compound
Resource: https://clue.io/

Up-regulated or higher (95):
- KCNJ5 (potassium inwardly rectifying channel subfamily J member 5)
- RREB1 (ras responsive element binding protein 1)
- SIGLEC8 (sialic acid binding Ig like lectin 8)
- CACTIN (cactin, spliceosome C complex subunit)
- ATG9A (autophagy related 9A)
- TG (thyroglobulin)
- LHX1 (LIM homeobox 1)
- GGT1 (gamma-glutamyltransferase 1)
- ADCY3 (adenylate cyclase 3)
- MARS1 (methionyl-tRNA synthetase 1)
- SYK (spleen associated tyrosine kinase)
- CAPN7 (calpain 7)
- APRT (adenine phosphoribosyltransferase)
- TNK2 (tyrosine kinase non receptor 2)
- CAPN10 (calpain 10)
- NR4A3 (nuclear receptor subfamily 4 group A member 3)
- DNM2 (dynamin 2)
- FBXO9 (F-box protein 9)
- DAPK1 (death associated protein kinase 1)
- CCNA2 (cyclin A2)
- ZXDB (zinc finger X-linked duplicated B)
- NOTCH1 (notch receptor 1)
- KIF5B (kinesin family member 5B)
- SPTAN1 (spectrin alpha, non-erythrocytic 1)
- PGGT1B (protein geranylgeranyltransferase type I subunit beta)
- CHRDL1 (chordin like 1)
- STRAP (serine/threonine kinase receptor associated protein)
- ZXDC (ZXD family zinc finger C)
- ELK4 (ETS transcription factor ELK4)
- ASS1 (argininosuccinate synthase 1)
- KLHL9 (kelch like family member 9)
- AURKA (aurora kinase A)
- MAP2K2 (mitogen-activated protein kinase kinase 2)
- LAMB4 (laminin subunit beta 4)
- TAOK1 (TAO kinase 1)
- CLCNKB (chloride voltage-gated channel Kb)
- MLEC (malectin)
- B3GALT4 (beta-1,3-galactosyltransferase 4)
- ATP2A3 (ATPase sarcoplasmic/endoplasmic reticulum Ca2+ transporting 3)
- C2CD5 (C2 calcium dependent domain containing 5)
- KRT84 (keratin 84)
- NCR3 (natural cytotoxicity triggering receptor 3)
- ATP2C1 (ATPase secretory pathway Ca2+ transporting 1)
- C2CD2L (C2CD2 like)
- ABI2 (abl interactor 2)
- KCND3 (potassium voltage-gated channel subfamily D member 3)
- CINP (cyclin dependent kinase 2 interacting protein)
- NPEPL1 (aminopeptidase like 1)
- ZNF768 (zinc finger protein 768)
- DUSP7 (dual specificity phosphatase 7)
- CD4 (CD4 molecule)
- MOCS2 (molybdenum cofactor synthesis 2)
- OGT (O-linked N-acetylglucosamine (GlcNAc) transferase)
- BTF3P11 (basic transcription factor 3 pseudogene 11)
- MTMR7 (myotubularin related protein 7)
- PPP2R5B (protein phosphatase 2 regulatory subunit B'beta)
- ANO2 (anoctamin 2)
- TRIM13 (tripartite motif containing 13)
- ICOS (inducible T cell costimulator)
- OR7A5 (olfactory receptor family 7 subfamily A member 5)
- DNAJC4 (DnaJ heat shock protein family (Hsp40) member C4)
- GNB5 (G protein subunit beta 5)
- ALDH18A1 (aldehyde dehydrogenase 18 family member A1)
- DECR2 (2,4-dienoyl-CoA reductase 2)
- PPP1CA (protein phosphatase 1 catalytic subunit alpha)
- ADD3 (adducin 3)
- SPICE1 (spindle and centriole associated protein 1)
- CDH6 (cadherin 6)
- DKFZP434A062 (uncharacterized LOC26102)
- CALCRL (calcitonin receptor like receptor)
- WASHC3 (WASH complex subunit 3)
- HSPA13 (heat shock protein family A (Hsp70) member 13)
- IGSF9B (immunoglobulin superfamily member 9B)
- ANKRD27 (ankyrin repeat domain 27)
- CASP6 (caspase 6)
- PPFIBP2 (PPFIB scaffold protein 2)
- ZNF365 (zinc finger protein 365)
- GPNMB (glycoprotein nmb)
- RPA1 (replication protein A1)
- ZNF821 (zinc finger protein 821)
- DSP (desmoplakin)
- MVB12B (multivesicular body subunit 12B)
- AGK (acylglycerol kinase)
- CERS4 (ceramide synthase 4)
- CMAS (cytidine monophosphate N-acetylneuraminic acid synthetase)
- COX7A2 (cytochrome c oxidase subunit 7A2)
- DCAF11 (DDB1 and CUL4 associated factor 11)
- CBLL1 (Cbl proto-oncogene like 1)
- COPZ2 (coat protein complex I subunit zeta 2)
- L1CAM (L1 cell adhesion molecule)
- AKR1C3 (aldo-keto reductase family 1 member C3)
- ATP6V0A2 (ATPase H+ transporting V0 subunit a2)
- PTMA (prothymosin alpha)
- CEND1 (cell cycle exit and neuronal differentiation 1)
- ADRB3 (adrenoceptor beta 3)

Down-regulated or lower (88):
AAK1, AASS, ABCA5, ABCC5, ADAMTS7, ADCY2, AKR1C1, ALPK3, AMACR, ANKRA2, AQP1, AQP7, ARHGAP25, ARHGAP4, ARID1A, ARPP19, ASAP3, ATG3, ATN1, ATP2B1, ATP2C1, ATP9B, BABAM2, BAG4, BCAT1,
BCL7A, BICD1, BRD3, BSPRY, BUB1, C10orf95, CACNB1, CARMIL1, CCDC59, CCL19, CD7, CDC40, CDC42EP4, CHMP6, CHN2, CHRNB1, CLDN7, CPNE6, CPS1, CPS1-IT1, CTBS, CTRB2, DCUN1D4, DEPDC5, DICER1,
DKK3, DNAAF2, DNAL4, DOCK5, DPF2, DZIP3, EIF2S2, EIF6, EN2, FAM149B1, FOXG1, GDF10, GGA1, GSDME, H2BC8, HLA-DMA, HOMER2, IL16, ITGB4, KRTAP9-9, LINC01565, LPGAT1, MSH6, NCK2, NOLC1,
NPM1, NREP, NUBP2, PSMA7, PTPRF, RENBP, REX1BD, RUVBL1, SH3BP5, SIRT3, SLC5A6, STK38, URI1

Gene list: CPC002 HA1E 6H-pkc-412-10.0
